Gene set: Lof candidates selected, PMC5798846 (Table1)
Species: Homo sapiens
Database: Enrichr library Table Mining of CRISPR Studies
Study: PMC5798846
Set type: hits from tables of published CRISPR screens

Genes (17):
EED, SUZ12, TCF7L1, CPNE1, FBRSL1, SPECC1L, NSD1, CDK8, RBM12, MED25, KDM5B, HIRA, FBXW7, SCAF8, XIST, UBN2, SPEN
